Organism: Homo sapiens
Source: Enrichr library LINCS L1000 Chem Pert
Set type: genes differentially expressed after treatment with a drug or compound
Resource: https://clue.io/

Up-regulated or higher (90):
- HOMER2 (homer scaffold protein 2)
- CD44 (CD44 molecule (IN blood group))
- CEP76 (centrosomal protein 76)
- CCDC59 (coiled-coil domain containing 59)
- OGT (O-linked N-acetylglucosamine (GlcNAc) transferase)
- ZWINT (ZW10 interacting kinetochore protein)
- ATP5F1D (ATP synthase F1 subunit delta)
- REG1CP (regenerating family member 1 gamma, pseudogene)
- ADAM11 (ADAM metallopeptidase domain 11)
- PTK2B (protein tyrosine kinase 2 beta)
- AASS (aminoadipate-semialdehyde synthase)
- TLCD3A (TLC domain containing 3A)
- ASRGL1 (asparaginase and isoaspartyl peptidase 1)
- ATXN2L (ataxin 2 like)
- USP14 (ubiquitin specific peptidase 14)
- EPOR (erythropoietin receptor)
- ZNF586 (zinc finger protein 586)
- ZKSCAN5 (zinc finger with KRAB and SCAN domains 5)
- ARID5B (AT-rich interaction domain 5B)
- GAPDH (glyceraldehyde-3-phosphate dehydrogenase)
- HSPH1 (heat shock protein family H (Hsp110) member 1)
- ADCYAP1 (adenylate cyclase activating polypeptide 1)
- DHRS7 (dehydrogenase/reductase 7)
- PAGR1 (PAXIP1 associated glutamate rich protein 1)
- DICER1 (dicer 1, ribonuclease III)
- DGCR11 (DiGeorge syndrome critical region gene 11)
- FLJ42627 (uncharacterized LOC645644)
- CASP1 (caspase 1)
- FRMPD1 (FERM and PDZ domain containing 1)
- UTP14A (UTP14A small subunit processome component)
- C5 (complement C5)
- CYLD (CYLD lysine 63 deubiquitinase)
- FAIM (Fas apoptotic inhibitory molecule)
- KCNN1 (potassium calcium-activated channel subfamily N member 1)
- FAM13B (family with sequence similarity 13 member B)
- CALU (calumenin)
- CCL25 (C-C motif chemokine ligand 25)
- FBXL12 (F-box and leucine rich repeat protein 12)
- NOX4 (NADPH oxidase 4)
- PRAF2 (PRA1 domain family member 2)
- HSD17B11 (hydroxysteroid 17-beta dehydrogenase 11)
- PLCE1 (phospholipase C epsilon 1)
- CTRB2 (chymotrypsinogen B2)
- CACNG5 (calcium voltage-gated channel auxiliary subunit gamma 5)
- KIRREL1 (kirre like nephrin family adhesion molecule 1)
- HNF4G (hepatocyte nuclear factor 4 gamma)
- HESX1 (HESX homeobox 1)
- CACNG4 (calcium voltage-gated channel auxiliary subunit gamma 4)
- HSP90B1 (heat shock protein 90 beta family member 1)
- NPHP4 (nephrocystin 4)
- XPNPEP1 (X-prolyl aminopeptidase 1)
- BLOC1S1 (biogenesis of lysosomal organelles complex 1 subunit 1)
- TRIM13 (tripartite motif containing 13)
- CAV2 (caveolin 2)
- CFH (complement factor H)
- PPP1CA (protein phosphatase 1 catalytic subunit alpha)
- PCSK5 (proprotein convertase subtilisin/kexin type 5)
- C11orf71 (chromosome 11 open reading frame 71)
- DPM2 (dolichyl-phosphate mannosyltransferase subunit 2, regulatory)
- SLC38A7 (solute carrier family 38 member 7)
- AGK (acylglycerol kinase)
- BHLHE40 (basic helix-loop-helix family member e40)
- SMNDC1 (survival motor neuron domain containing 1)
- PRCP (prolylcarboxypeptidase)
- IGHM (immunoglobulin heavy constant mu)
- COQ8A (coenzyme Q8A)
- CHD8 (chromodomain helicase DNA binding protein 8)
- GOLGA2 (golgin A2)
- GNL2 (G protein nucleolar 2)
- CPD (carboxypeptidase D)
- SLC27A3 (solute carrier family 27 member 3)
- MELK (maternal embryonic leucine zipper kinase)
- RAC2 (Rac family small GTPase 2)
- DDX31 (DEAD-box helicase 31)
- LAP3 (leucine aminopeptidase 3)
- CRBN (cereblon)
- AMACR (alpha-methylacyl-CoA racemase)
- CCR9 (C-C motif chemokine receptor 9)
- CHRNG (cholinergic receptor nicotinic gamma subunit)
- CLN8 (CLN8 transmembrane ER and ERGIC protein)
- CDH3 (cadherin 3)
- RAD50 (RAD50 double strand break repair protein)
- KCNK1 (potassium two pore domain channel subfamily K member 1)
- CCKBR (cholecystokinin B receptor)
- ADH5 (alcohol dehydrogenase 5 (class III), chi polypeptide)
- COPZ2 (coat protein complex I subunit zeta 2)
- NPRL3 (NPR3 like, GATOR1 complex subunit)
- FOXC2 (forkhead box C2)
- CAV1 (caveolin 1)
- APEH (acylaminoacyl-peptide hydrolase)

Down-regulated or lower (41):
- ANO10 (anoctamin 10)
- RIPOR1 (RHO family interacting cell polarization regulator 1)
- ADD3 (adducin 3)
- ADM (adrenomedullin)
- SGF29 (SAGA complex associated factor 29)
- SLC35F6 (solute carrier family 35 member F6)
- ZNF274 (zinc finger protein 274)
- TFDP1 (transcription factor Dp-1)
- DCTN5 (dynactin subunit 5)
- EVA1B (eva-1 homolog B)
- DDR1 (discoidin domain receptor tyrosine kinase 1)
- ACAA1 (acetyl-CoA acyltransferase 1)
- DSN1 (DSN1 component of MIS12 kinetochore complex)
- KCNMA1 (potassium calcium-activated channel subfamily M alpha 1)
- HSD17B12 (hydroxysteroid 17-beta dehydrogenase 12)
- CTTN (cortactin)
- ADAMTS2 (ADAM metallopeptidase with thrombospondin type 1 motif 2)
- DDX17 (DEAD-box helicase 17)
- COMMD4 (COMM domain containing 4)
- ATP6V1C1 (ATPase H+ transporting V1 subunit C1)
- HMG20B (high mobility group 20B)
- CSGALNACT2 (chondroitin sulfate N-acetylgalactosaminyltransferase 2)
- AKR7A3 (aldo-keto reductase family 7 member A3)
- UFM1 (ubiquitin fold modifier 1)
- ASGR1 (asialoglycoprotein receptor 1)
- BRD4 (bromodomain containing 4)
- EED (embryonic ectoderm development)
- SUPV3L1 (Suv3 like RNA helicase)
- ATP8B2 (ATPase phospholipid transporting 8B2)
- BCKDHB (branched chain keto acid dehydrogenase E1 subunit beta)
- ARHGAP1 (Rho GTPase activating protein 1)
- HYOU1 (hypoxia up-regulated 1)
- CNOT4 (CCR4-NOT transcription complex subunit 4)
- LHX1 (LIM homeobox 1)
- COPB2 (coat protein complex I subunit beta 2)
- DDB2 (damage specific DNA binding protein 2)
- AGGF1 (angiogenic factor with G-patch and FHA domains 1)
- DAZAP1 (DAZ associated protein 1)
- ADK (adenosine kinase)
- NRAS (NRAS proto-oncogene, GTPase)
- CASKIN2 (CASK interacting protein 2)

Gene list: CPC006 MCF7 6H-akt inhibitor iv-10.0
